Organism: Homo sapiens
Source: Enrichr library LINCS L1000 Chem Pert Consensus Sigs
Set type: genes differentially expressed after treatment with a drug or compound
Resource: https://maayanlab.cloud/sigcom-lincs/#/Download

Up-regulated or higher (249):
ACAT2, ACP6, ACSF2, ACSL5, ACTA2, ACYP2, ADIPOQ, AEBP1, AGR2, AHCY, AIP, AKR1B10, AKR1C1, AKR1C2, AKR1C3, ALDH3A1, ALDH3B2, ALOX5, APOM, ARHGAP12, ASPN, ATF3, ATP1B3, AVPI1, AZGP1,
BARD1, BLNK, BOLA1, BPHL, BTG1, C2CD5, CCDC86, CCL5, CD52, CDC123, CDC25B, CDH17, CDK2AP2, CES1, CHCHD7, CIAO3, CKMT2, CLC, CLIC5, COQ8A, CP, CTDSPL, CXCL10, CXCL11, CXCL9,
CYB5R2, CYP17A1, CYP1B1, CYP4F3, DCLRE1C, DCN, DECR2, DEFA4, DES, DMD, DOCK9, DOK5, ELF3, ERAP1, EVI2A, EXOSC4, EXT1, F5, FABP1, FABP4, FABP5, FDPS, FERMT1, FEZ1, FGFR4,
FGG, FHL1, FHOD3, FTH1, FUCA1, FXYD3, FXYD5, G0S2, GALNT6, GBP1, GBP2, GCNT3, GIMAP4, GLB1L2, GMFG, GOLM1, GPX2, GPX3, GSTO1, GSTP1, GTF3A, HACD1, HAL, HAT1, HBB,
HEBP2, HES1, HGD, HMGN4, HSPA14, HSPB7, ID1, ID3, IFI16, IFI30, IGFBP1, IKBKB, IRS2, ISG20, ISLR, ITGAE, ITGAV, ITGBL1, JAG1, KCNK3, KDM5A, KIF5B, KRCC1, KRT23, LAMB3,
LBP, LGALS4, LIMK2, LMOD1, LOX, LPAR2, LRRC15, LTF, LY75, LYZ, MANSC1, MB, ME1, MECOM, METTL18, MFAP5, MICALL1, MME, MMP1, MRPL9, MRPS16, MSRB1, MX2, MYBPC1, MYL2,
MYOM1, NAAA, NAMPT, NAT1, NAXD, NDUFB7, NEBL, NFATC3, NKX3-1, NME4, NNMT, NQO1, NQO2, NR0B1, NRCAM, OPHN1, OSER1, PAH, PAK1IP1, PAM16, PARD3, PCCA, PCLO, PCP4, PDLIM3,
PLA2G4A, PLAC8, PLAT, PLEK2, PLN, POLE3, POP7, POU4F1, PPA1, PSMB10, PYGB, RAB20, RAG1, RNASE3, RPP38, RRAS, S100A8, S100A9, S100P, SAC3D1, SCD5, SCO2, SCRG1, SELENOP, SERPINA3,
SERPINB1, SERPINB5, SFN, SH3BGRL, SH3TC1, SLC16A5, SLC26A2, SLC26A3, SLC2A5, SLC7A7, SLN, SMAD1, SMTN, SNRNP25, SNRPG, SORBS1, SORD, SRGN, SSR3, STAR, STEAP1, SULF1, SYNM, TCF4, TCIM,
TERF2, TF, THEMIS2, TIMM9, TKT, TMC5, TMEM100, TNNT1, TPD52, TPM2, TRAF5, TRIM14, TRIM16, TRPM4, TSPAN12, TSPAN8, TTN, UCHL1, VDR, VILL, WBP1L, YWHAB, ZNF423, ZNHIT1

Down-regulated or lower (247):
ABHD6, ADAMTS1, ADCY1, ADGRL2, AGRN, AHCYL1, AHR, AK1, AKR7A2, ALCAM, ALDH1A2, ALDH8A1, AMMECR1, AP2B1, APOE, AR, ARL6IP5, ASPA, ATF5, ATP8A1, AUTS2, AXL, BACE2, BST2, BTG3,
BZW1, CADM1, CAMK2N1, CAP1, CAPZB, CCR7, CD59, CD81, CDC20, CDH1, CDK17, CHGB, CHMP6, CITED2, CLSTN2, COL18A1, COL6A1, COL6A2, COL9A2, COL9A3, CORO1C, CPM, CRABP1, CSGALNACT1, CSRP2,
CTSH, CTSZ, CXADR, CXCL14, CXCL6, CXCR4, DAPK1, DCLK1, DHRS2, DLC1, DLK1, DOCK10, DPP4, DST, DUSP1, DUSP10, EDNRB, EFHD1, ELOVL1, ENPP2, EPS8, ERBB2, FBN2, FCER2, FLRT3,
FMO3, FOLR1, FOXO3, FSCN1, G3BP1, GADD45A, GALC, GALNT1, GATM, GCG, GNAQ, GOLGA8H, GRAMD4, HEBP1, HERC1, HERPUD1, HIP1, HNRNPH1, HNRNPM, HNRNPU, HOXC10, HOXC6, HSPA8, HSPH1, IFITM1,
IFITM2, IFITM3, IL6ST, INSM1, ITFG1, ITM2A, JUN, KDM5D, KIF20A, KLRK1, KPNA2, KRT18, LAPTM4B, LGALS1, LPCAT1, LY6E, MACF1, MAMLD1, MAN1A1, MAN1C1, MCTP2, MDFIC, MLLT3, MMD, MNAT1,
MORF4L2, MPDZ, MPPED2, MSN, MT1E, MYH9, MYLIP, NAV3, NETO2, NFIB, NMU, NPTN, NRP1, OLFML2A, OXA1L, PABPC4, PAX6, PCNX4, PCSK1, PDGFC, PDGFD, PDZK1, PFKL, PHACTR2, PLAGL1,
PLAU, PLK2, PLXNC1, PMP22, PNMA2, PNMA8A, POLR2L, PPFIA1, PPL, PPM1B, PPP1R15A, PRAME, PRDX2, PRKACB, PSIP1, PTCH1, PTGER2, PTGER4, PWP1, QSOX1, RABGGTB, RANBP1, RBP1, RCAN2, REG3A,
RELB, REV3L, RFTN1, RGS16, RGS4, RHOB, RIMS3, RLF, RNASE1, RNF11, RNF167, RORA, RPS6KA2, RRAS2, RUNX3, RYBP, S100A11, SACS, SALL1, SDC4, SESN1, SFRP1, SGPP1, SH3BP4, SHOX2,
SLC27A2, SLC2A3, SLC39A8, SMAD3, SMARCA1, SMURF2, SOBP, SPATS2L, STAP1, STRN3, STX16, STXBP6, TAB2, TAX1BP3, TCTA, TCTN1, TFPI, TFPI2, TGFA, TGFBI, TGFBR3, TIAM1, TLK2, TMEM176B, TNC,
TNFRSF21, TOMM20, TOX3, TRAF1, TRHDE, TRIB2, TRIM2, TSPAN4, TUBB, TUBB3, TUBB4B, TUG1, TYMS, VCAM1, WASF1, WNT5A, XPO1, ZBTB10, ZEB2, ZMPSTE24, ZNF586, ZSCAN18

Gene set: LIVF001-015
